Organism: Mus musculus (genes given as human orthologs)
Source: ChEA3 benchmark signatures
Content: genes that go up after a single transcription factor is knocked out, knocked down or overexpressed (GEO study)

Genes (416):
AAMDC, ACADL, ACOT7, ACSBG1, ADAP1, AHR, ALCAM, AMMECR1, ANP32E, ANTXR2, ANXA4, ARHGAP11A, ARHGAP31, ARHGEF6, ARL5A, ARPP19, ASAH1, ASB12, ASB2, ASF1B, ASNS, ATF6, ATP2B4, ATP6V0D2, ATXN1,
AXL, B4GALNT4, BATF, BAZ1A, BCAP29, BCAP31, BMP15, BMP2K, BMPR1A, BUB1, BUB1B, CALCRL, CAMK2G, CAPG, CAPN2, CASP1, CASP3, CASP7, CCL3, CCNA2, CCNB2, CCNE2, CCNF, CCR2, CCR3,
CCR4, CCR5, CCR8, CD44, CD48, CD63, CD74, CDCA2, CDK1, CDK5, CDK6, CDKN2C, CEBPB, CENPC, CENPE, CENPI, CEP112, CEP192, CERS4, CETN2, CHIC1, CHORDC1, CHSY1, CIBAR1, CISH,
CKS2, CLCN3, CLCN5, CLDN25, CPD, CPM, CPOX, CPT1A, CRIP1, CSF1, CST3, CST7, CTSB, CTSH, CTSZ, CXCL3, CXCR3, CXCR6, CYBA, CYFIP1, CYP20A1, CYP51A1, CYSLTR2, DAPP1, DEPDC1,
DERL2, DGAT1, DHFR, DHRS7, DLGAP5, DNAJB13, DNAJC1, DOK1, DSTN, DTL, DUSP4, DUSP5, EBI3, EBP, ECT2, EGLN3, EHD4, EI24, EIF2AK2, ELOA, EMP3, ENTPD1, EPCAM, ERBB3, ERMN,
ERMP1, ESYT1, ETAA1, ETV6, EXOC3, F2R, FAM110A, FEM1C, FGF16, FGL2, FIGNL1, FKBP5, FLNB, FRMD5, FUCA2, GADD45B, GALNT1, GAS2L3, GATA3, GBP2, GBP3, GBP5, GBP7, GEM, GGTA1P,
GIMAP7, GLOD5, GLRX, GM2A, GMCL2, GMDS, GNA15, GOLM1, GOT1, GPR15, GPR65, GSR, GTPBP8, GVINP1, GZMB, H1-0, H1-5, H2AC15, H2AC4, H2AZ1, H2BC13, H2BC14, H2BC3, H2BC7, H3C10,
H3C11, H3C2, H3C3, H3C6, H3C8, H4C11, H4C2, H4C3, H4C4, H4C6, H4C9, HACD3, HADH, HAVCR2, HELLS, HINT1, HIP1, HIPK2, HMGN5, HMMR, HPRT1, HSPA13, ICOS, ID2, IDI1,
IDI2, IER3, IL10, IL18RAP, IL1R2, IL2RA, IL33R, IL7R, IMPA2, INCENP, INTS4, IRF1, IRF8, IRGM, ITGAE, ITGB7, ITM2C, JKAMP, KCTD9, KDM5C, KDM6A, KIF11, KIF15, KIF23, KIF2C,
KLRG1, KPNA2, LAMC1, LAMP2, LGALS1, LGALS3, LGALS3BP, LGMN, LIG1, LILRB4, LMBRD2, LMNB1, LPAR6, LPCAT3, LRBA, LRRFIP2, LXN, LY96, LYN, MAD2L1, MAF, MAGEB4, MAGED1, MAP2K3, MAPKAPK2,
MAPKAPK3, MAPRE2, MASTL, MBTPS2, MCM3, MCUB, MDH1, MED30, MIR24-1, MIR27B, MIS18BP1, MKI67, MLKL, MRPL18, MT1A, MTMR9, MYO1F, MYO1G, MYO5A, N4BP1, NAB1, NABP1, NCAPG, NCAPG2, NCAPH,
NCF4, NCKAP1, NCMAP, NDUFA1, NEB, NFIL3, NIBAN1, NMI, NPC1, NQO1, NRP1, NSDHL, NSMAF, NUDCD2, NUF2, OSBPL3, PADI2, PALS2, PCYT1A, PDIA4, PDK3, PENK, PGLYRP1, PHC3, PLAC8,
PLIN2, PLK1, PLK3, PNP, POGLUT2, POLA1, PON3, PPARG, PPIL1, PRAF2, PRDM1, PRDX1, PRDX4, PRIM1, PRIM2, PRNP, PROS1, PRR13, PSAT1, PSEN2, PSMB2, PSME2, PTGER4, PTPN13, RAB11A,
RAB19, RAB27A, RACGAP1, RAD51, RBBP8, RCBTB2, RFC4, RGS1, RGS16, RILPL2, RIPK3, RLN3, RNASEL, RNPEP, RORA, RPA3, RRM1, RRM2, RYK, S100A10, S100A11, S100A4, S100A6, SAMSN1, SC5D,
SCPEP1, SDHB, SDHD, SEC11C, SEPTIN2, SERPINB9, SGO1, SH3BGRL, SHCBP1, SLC15A3, SLC16A6, SLC25A19, SLC31A1, SLC39A4, SLC43A3, SLC66A3, SMC2, SNX9, SOCS2, SSR4, SSX9P, ST8SIA4, STAP1, STAT1, STIL,
STX11, SYT11, TAF9B, TAGLN2, TANK, TBC1D8B, TCEAL9, TENT5A, TEX30, TFAM, TIGIT, TIMCC, TIPIN, TMBIM1, TMEM126A, TMEM128, TMEM154, TMEM33, TMX1, TNFRSF1B, TNFSF10, TOP2A, TPX2, TRAPPC2, TRIP13,
TSPAN31, TTC39C, TUBB6, UBA6, UBASH3B, UBE2A, UGP2, UTF1, VAMP7, VIM, VPS54, XPNPEP2, YKT6, ZCCHC18, ZDHHC2, ZDHHC23

Experiment: BCL6 KO MOUSE GSE40493 CREEDSID GENE 2772 UP
